Set: MAPKAPK3 knockdown 96h A549
Species: Homo sapiens
Database: Enrichr library L1000 Kinase and GPCR Perturbations
Set type: genes differentially expressed after knockdown, knockout, mutation or overexpression of the named gene
Resource: https://clue.io/

Up-regulated or higher (300):
DNAJC4, H4C13, PTH, NR2C1, UBE2W, GATA2, SLC24A1, IMPG2, CYP2R1, NOS2, CRHR1, DLX4, PRAMEF12, ZNF550, PRX, MARK2, CYLC1, MRGBP, LAMB4, DNAH2, PRMT8, KIF2A, JPH3, AKAP5, SP100,
MCF2, DTNB, PRDM9, TEX41, CCL7, GRM1, HMHB1, ADAMTS20, GNB3, NEUROG1, BTF3P11, NDUFAF5, GNGT1, N4BP3, MSI1, CCAR2, N4BP2L2-IT2, ZNF174, GPR135, ZNF79, THSD4, TECTA, PDE6B, FOXB1, OR3A2,
ZNF440, SPATA31F2P, FOXN2, CA10, NGDN, GPR32, PGP, ZKSCAN5, GPR68, CCDC88A, GNL3LP1, PPARA, SORCS3, VENTXP1, XYLB, IGH, LOC100127886, MECP2, LRIT1, LILRP2, CACNA1E, PLCE1, EEA1, STX6, THAP3,
FLJ11292, AANAT, NCR1, SUPT7L, MYH14, ATP6V0A2, PCDHB6, TTTY2, CACNG2, PAX3, TRPC5, NOP14-AS1, CRHR2, CEBPB, H3C12, SCAPER, GPR162, GHSR, ACSL6, GLE1, PPP4R4, LOC646934, TAF4, TNNI3K, OR7E19P,
URB1, NPAT, CRX, STAMBPL1, IL13, LPAL2, PRUNE1, INVS, GRIK1, MIP, MLNR, ABCD1, GRM7, GPR75, APC2, SOX1, POU3F3, NAA11, EPS15L1, SLITRK2, PRDM10, TBR1, KRT38, PDX1, ATF7IP,
DAPK2, TAOK3, TRDMT1, LINC02249, ZNF3, SHC3, ZNF696, FETUB, TCP10L3, SCN2B, HTR7, MROH9, IL17A, H2AC15, CNGB1, ELSPBP1, KCNJ13, DNAH9, SIGLEC8, FCGR1A, GUCY1A2, PYGO1, NEK1, RASGRF1, RUNX2,
GRIK4, EMSY, B4GALT6, IGSF9B, TAS2R14, MATN4, ZIC4, RAD21L1, CHRNA6, HOXD12, TLX2, MAST1, ALKBH4, FAM182B, ICAM1, CRYBA1, DPP6, FLJ13224, TBX6, KPLCE, FAIM2, MED12, CDK13, ATRX, KIF25-AS1,
GNPTAB, SFSWAP, MTNAP1, YIPF4, ERC1, LRRC3, BCL2, ANP32CP, LCOR, ZNF34, GLRA1, BCAP29, PDE6C, NPPC, MED25, CRYBA4, NCLN, FXN, MMS19, PLAAT2, ICAM5, ZNF225, ZFYVE9, FBXO4, APBB3,
LOC57399, GOLGA8G, SACK1E, COLQ, LPAR4, FSCN2, DOT1L, GJA9, ZNF787, TAP2, SLC8A1, PRDM13, FLJ21369, CADM4, CEND1, MMP16, SLC5A4, DCAF13, CABP2, MUSK, MYCNOS, PRO2964, TMEM212, DGKG, MAGEB3,
CDKL1, ANKRD36BP2, CFAP43, TAF4B, C1orf21, ZNF780B, TATDN2, TSR3, SH2D3A, SLC52A1, SLC22A13, RARS2, NTN3, DLX6, ADAM22, IFNA6, AKIRIN2-AS1, NEUROG3, ARHGEF4, NR2E3, SLC66A1, TRIM48, TEX13B, CSNK1G1, DLGAP1,
ZNF770, NRDE2, CYSLTR1, GPLD1, MPIG6B, ANKRD53, VPS53, KCNIP2, GFM1, ATXN7L1, SCAND2P, REPS1, BMP15, CRLF2, ZNF81, TREH, DRICH1, OR2H1, SLC25A30, ADGRB1, PTGDR2, PTPRJ, CPSF6, CACNA1G, TLR6,
SEMA3D, CSF1, MEP1B, IVD, LOC100507164, TAF5L, GDF11, VHL, HS3ST3B1, HESX1, CC2D1A, KANK1, OR2B6, CCDC82, RBMXL2, ZBTB22, ADRA1A, IFT54, SLC25A42, PPIAL4A, SOS2, TMSB10, PCDHGA11, CHML, FRS3

Down-regulated or lower (300):
ABCD4, ABI2, ABRAXAS2, ACAA2, ADAMTS13, ADCYAP1R1, ANGEL1, AP1G1, AP3S2, AP5S1, APPBP2, ARHGAP1, ARHGEF15, ARHGEF16, ARR3, ATG10, ATP12A, ATP6V1D, BAMBI, BFSP1, BLVRA, BMP1, BNIP3L, BRD7P3, BRF1,
C1orf50, C1QBP, C6orf15, CAMK2G, CASP9, CBX8, CCDC198, CDH16, CDK10, CDT1, CEACAM3, CEP85, CIB2, CLDN11, CLUH, COL1A1, COX10, CRCP, CRTC1, CRYGA, CRYZ, CST8, CTAGE9, CWF19L1, CXCR1,
CYREN, CZIB, DDX28, DERA, DGKQ, DGUOK, DHX34, DIO3, DMWD, DNAJA4, DNAJB12, DNAJC16, DNM1, DOCK6, DPM2, DPYSL2, DUS2, EFR3B, ERN2, EVC, EXTL3, FANCA, FGF22, FGF6, FHL3,
FLJ11710, FLOT2, FRMD8, FURIN, G6PD, GABRR2, GIN1, GIPR, GJD2, GLUD2, GOSR1, GRK1, GRN, GSN-AS1, GSTT4, GUCA1B, H2AP, HEYL, HGD, HIF1AN, HIF3A, HIGD1B, HMGB3P1, HMGCL, HNF1B,
HSD17B10, HSDL2, HSPB1, HTR1A, HTR6, HTT, ICMT, ID2B, IFT122, INO80D, INSRR, INTS14, IQCB1, IRF2BP1, IRS4, KCNC4, KCNJ14, KCNQ3, KCTD2, KIFBP, KLHL23, KLHL25, KRT85, LILRA5, LLGL1,
LMF2, LOC100130741, LOC100507284, LOC729164, LRRC20, LYPLA2, LYPLA2P1, MAP3K10, MAP3K9, MAPKAPK3, MBNL1, MED7, MED8, MIF, MKRN7P, MLYCD, MRPL57, MRTFA, MT4, MVK, MYCBP, NACA4P, NAGLU, NCBP1, NDEL1,
NDUFA2, NDUFB11, NENF, NKRF, NLRX1, NME1, NOCT, NOL12, NPAP1, NPFFR1, NPPA, NR2F6, NR6A1, NRBF2, OAZ3, OPRL1, OR12D2, OR1F2P, OR1G1, OR2S2, OSM, PCBD1, PCDH1, PEX10, PEX16,
PISD, PKD2L1, PLA2G2E, PMS2P2, PNPLA2, POLDIP3, PPIE, PRAMEF10, PRDM16, PREX2, PRKAR2A, PRODH2, PRR34, PRSS23, PSG1, PSG11, PTCH2, PTPN21, RAB3D, RABEP2, RABIF, RABL3, RANGAP1, RASSF7, RBBP5,
REEP5, RET, RFC1, RFX2, RGSL1, RNF8, RPL13, RPL17, RPL21, RPL24, RPL27, RPL3, RPL30, RPL32, RPL34, RPL3L, RPL7, RPL7A, RPL9, RPLP1, RPN1, RPS13, RPS15, RPS2, RPS21,
RPS27, RPS27A, RPS29, RPS4X, RPS6, RPS7, S100A13, SAP18, SCN8A, SCTR, SDF2, SDHB, SEC22A, SGK2, SH2B1, SHH, SHPK, SIGLEC7, SIRT6, SLC19A1, SLC22A14, SLC35A2, SLC35F6, SLC38A12, SMARCD1,
SMC4, SMG6, SNAPC5, SNIP1, SNRNP40, SOCS3, SORBS3, SPECC1L, STAT2, SURF1, SYDE1, SYF2, SYMPK, SYNGR4, SYNJ2BP, SZRD1, TBC1D22A, TCF20, TEFM, TFIP11, TINAGL1, TJP1, TMA7, TMEM222, TNFSF12,
TOLLIP, TOMM22, TOP3A, TOP3B, TOR1A, TPT1, TRAIP, TRIT1, TTC39A, TUBA4A, U2AF2, UBE2A, UBOX5, UGDH, UPK3A, VAMP5, WDR1, WIPI2, XPNPEP3, YIF1B, YIPF6, ZC3H14, ZNF76, ZP2, ZSWIM8
